Organism: Homo sapiens
Source: Harmonizome dataset GEO Signatures of Differentially Expressed Genes for Viral Infections
Set type: virus perturbation
Association: gene-virus associations by differential expression of gene following viral infection
Measurement: gene expression by microarray

Increased expression (299):
ITGAV, POP4, SORCS2, CD302, ASPM, PRR11, CD177, PTPRT, GCNT3, RRM1, UTP11, LMAN1, WDHD1, HBEGF, KCNJ16, TYMS, GNPTAB, RNASET2, TICRR, FANCI, PRIM1, ERCC6L, PLB1, TROAP, TMEM167A,
COL15A1, CORO1A, OR4C3, RIGI, DTL, SERP1, PLD5, CKAP5, RELL2, C1QL1, PNPT1, MSH6, RPA2, TTC9C, MYT1L, BOK, ABCC4, FAM50B, POLA2, EIF2B2, TMEM215, CDC45, SEC11C, AIMP1, CENPM,
CBL, AKIRIN1, NRK, G3BP2, HMMR, CCR4, C8orf76, STARD3, ALG8, ATAT1, UBQLNL, XAF1, TRIM31, SLC6A18, DPY19L1, PARP12, TDRD1, CENPE, SDHB, SNX1, ERFE, PRPF31, PDK3, VPS35L, MTNR1A,
NSD2, IBA57, ESPL1, EXOSC9, TTF2, ADAR, AIDA, PTGS1, GINS4, KNG1, RNF114, SERPINB9, POLE, OR2M3, SNRPD1, ZNF800, CLEC7A, OGFR, SOX30, HAUS6, SLFN13, EXOC1, CXCL3, DLD, SYCE1L,
LRRC19, MEX3C, FSBP, NVL, ECT2, CHTF18, TRPM1, PIWIL4, TRIM13, ESF1, SNRNP35, PSMA7, CEP170, PSMD12, DNAJC3, PIGN, CCNYL1, ASF1B, LOC285423, AFTPH, NPVF, CPVL, PNP, THUMPD3, ITGB2,
OR51B4, DNAJC16, ZDHHC18, OR8K5, VSX2, CDCA3, FOSL2, KCTD5, SLC7A11, TMEM176A, PDCD5, FKBP2, CDCA8, DENND1B, ANO3, ATP6V1G2, SLC4A10, N4BP1, NEDD1, SLC5A9, QRFPR, NR2E1, UHRF1, MED9, CTPS1,
INHBC, MAGEB16, TEDC1, LCT, RIPK1, TIPIN, RFC5, F13B, PSAT1, ZIC3, EXO1, YWHAH, MPP1, APOD, MCM3, RPE, TMEM242, C10orf120, ETV2, ARSI, C5orf52, NCBP2, KMO, C3AR1, INCENP,
WDR31, LRRC15, RAB39B, C3orf18, IL23A, RELT, GCNT1, JAKMIP2, SCARB2, PTPRN, APOH, NPC2, CDH17, GMFB, PSMC3IP, ECE2, TLR4, UBL4A, COPB1, CDCA5, SPC24, GAD1, ST13, NUP50, UBE2C,
CIDEB, SELE, SEC11A, CENPO, TCF19, CEP192, ATP6V0A4, FGF9, MRPL35, MUC15, CENPH, FOXM1, EPB42, SERPINB4, ISG15, PHF19, BRCA2, DIAPH3, SPAG5, CAPNS2, ALOX5AP, CLEC4A, AQP9, FMR1, COQ7,
PIM1, ANO9, KRTAP3-3, AURKA, PRR22, PARP9, LGALS1, CHAF1A, SDR9C7, TDRD7, ABCC2, TKTL1, OR8B4, SQLE, PSMA4, SHCBP1, PDE6A, ADAD2, HAX1, ERI1, SLFN5, HOXB1, ELAVL3, MYBPC1, MLLT11,
NAMPT, RBM8A, FGL1, ARG2, OR4N2, FUCA1, TMEM201, NASP, TNFRSF11A, HLA-E, LOC101929327, TK1, ZNFX1, HLA-A, KIF18B, LDHA, CTSZ, SSNA1, NRL, ANO4, TMEM14C, HELB, NRAS, ANKFY1, SUSD3,
MAEL, HSP90AB1, BTBD17, DERL1, IL1RAP, TGFBR1, PLK1, NUP205, TOP2A, INO80C, KCNH5, TPPP2, OR51I1, ATP5MK, DEFB119, HENMT1, FGF21, TMC3, CYCS, USP18, IFT57, IGF1, CRCP, BPIFB4

Decreased expression (300):
DCDC2 RALGPS2 PREPL SRR ALDH3A1 PCDHGA1 PGC AGBL4 GRIP1 MYO1H CTCF TBATA FGF7 CFAP65 ZNF287 WDFY3 PCDH9 TAFA5 AK7 ATP6V1B1 MASP2 MOV10L1 DEGS2 TKT NOBOX
SETD7 FLT1 CPD GCK CPB1 COL19A1 KIDINS220 SPOPL BACE1 KCNJ6 MGAT3 FAM90A1 KCNB2 ADAM33 CCDC42 DPP8 IQCJ CA11 DNAJC19 CALB2 DEXI MORC4 VWA5B1 PRPF6 ITIH5
GREB1 SYT7 OR52L1 DRP2 TMEM212 WFIKKN2 MSX2 CLDN8 TCFL5 UGGT2 HOXA3 MORN1 TNRC6A CREB1 ZNRF1 ZNF322 CSNK1G3 IDH3G DSEL CNDP1 PGR ATXN1L EDDM3B ZFR2 CILP2
PLAAT1 DCAF8 DSTYK GALNT17 TSPYL4 HS3ST5 NYX AASDH SPPL3 IQCH DISP3 BLTP1 ANGEL2 PPP1R1A MYO3A PLCH2 ZMAT3 SMYD3 LDHAL6B CAMKK1 SALL3 LMBR1 TMEM91 PARD3 PTPN13
MAST1 SLC29A4 RTF1 DRD5 ANGPT4 PDE4DIP CUL9 CHAD IGBP1 DAAM2 HHATL PLEKHG6 PLEKHA5 NPTX1 P2RX6 KLHDC9 OSBPL6 PRKG1 MGAT4C RPS16 THSD7B DIAPH1 LRFN5 CCDC175 DCDC2C
MFGE8 TCP11 SERINC1 IPMK EPHA6 UPK2 FREM1 ZNF385B BBOF1 LMX1B POU2F3 TERF2IP C10orf90 ISLR2 FN3K ESPN ITIH6 TMPRSS11D METTL27 DDR2 NRXN2 NPAS3 ANKRD35 KIAA1328 CALCOCO1
GULP1 GOLM2 RPRD2 TTLL6 PTH LUC7L2 PTK6 ANKRD6 CAPN3 FXYD7 CHML HAGHL PLXDC2 PRKACA CDC20B MGLL SEC22C SERPINA6 TEKT2 H2BW2 PLXDC1 RGL2 RNF133 C12orf71 TCF20
STARD9 DNAI1 TMEM80 DENND2B CFAP251 PPFIBP1 GDF1 PLCL1 NUDT7 HSD17B2 DTNB DGKE SLC25A41 WDR72 SOX6 SCRN3 THNSL2 ADD2 ITGA11 SLC39A3 KIFAP3 GP2 FMNL3 RANBP3L SNED1
AMOT PERP ZNF106 NSA2 PROC MATCAP1 MED25 TOP2B UBXN6 JKAMP ZNF180 PDE5A ZNF317 ABCA9 KIAA0586 IGSF1 ARHGAP33 WIPF3 DPP6 BBS9 CYBRD1 HNF1B CCDC157 TFAP2D ZFTRAF1
ADGRL3 ZC3HAV1L TCEAL6 TTBK2 DHTKD1 GABBR1 IQCE CDK13 USP53 NMNAT2 LSAMP WDR64 RLBP1 AVPR2 FABP6 MFN2 ZMYND8 PCF11 RSPH14 CYP19A1 NTSR2 TYR ACP3 DNAJB13 ZC3H11A
ZNF839 THTPA GABRB3 TMEM232 LRRD1 SCN5A MXI1 OR4K5 KCNS1 AURKC GNG7 POLR3GL CABIN1 C12orf56 FAHD2B AOX1 LANCL1 PPARA SLIT3 XRRA1 SAT2 VPS33B GNE HBP1 RTL3
TCF7L2 NPEPPS ERC1 OR5L2 ZSCAN18 EXTL1 PHF3 TRAPPC9 CRADD NT5C1B ROBO2 NAXD KIFBP SELENOM PKD1 SCRIB BAALC SGCA PNPO ECHDC3 CHKB ATPAF1 FIGN VEPH1 FGF16

Gene set: A_CA_04_2009_4dayMOI-10^5_None_GSE37569
Study: GSE37569
Link: http://www.ncbi.nlm.nih.gov/geo/query/acc.cgi?acc=GSE37569
